# CPC015 A375 6H-pinacidil-10.0

Organism: Homo sapiens
Source: Enrichr library LINCS L1000 Chem Pert
Set type: genes differentially expressed after treatment with a drug or compound
Resource: https://clue.io/

Up-regulated or higher (62):
KRIT1, DTX2, IGHM, ABCA4, TGM2, ZWINT, PPIG, TJAP1, IGHMBP2, CD163, IMPG1, DAPK1, ID4, IGSF9B, NR0B1, PGAM1, GYG2, MARS1, CXCR5, ZXDC, HTR5A, ZNHIT6, CPD, PTPN21, DTL,
ATP2C1, HMOX1, PRLR, CEND1, NRP2, LMO4, NR0B2, MCUR1, CTTN, CAPRIN1, IL13RA1, WASHC3, AKAP13, TMEM161A, HAVCR1, ATP6V0A1, ADRB3, KIR2DS3, KCNK5, INF2, KDM4A, PPIA, PAX4, PROM1, COPZ1,
TIMM9, ARHGAP12, ANAPC5, ZWILCH, DTNA, PLEKHH3, PPFIBP2, DBI, CEP76, ZNF329, KCNMA1, ITIH4

Down-regulated or lower (30):
PSMD2, CACYBP, PYGL, CAPN9, H4C4, ADGRB3, IFT81, GRIN1, IARS2, ARL4C, HEMK1, SOX11, MTCL1, DUT, BABAM2, NALF2, SNX11, ATXN7L1, ADGRB1, CD7, ERBB2, HADHB, DSG2, ARMH3, ASAP3,
CCDC81, GCG, TP53BP2, B4GALT3, BAHD1
